PRKCB knockdown 96h HCC515
Homo sapiens, Enrichr library L1000 Kinase and GPCR Perturbations

Set type: genes differentially expressed after knockdown, knockout, mutation or overexpression of the named gene
Resource: https://clue.io/

Up-regulated or higher (300):
ABCC3 ACIN1 ACRV1 ACSL1 ACTB ACTG1 ADI1 AFF3 AKAP17A ALX3 AMHR2 ANGEL1 AP2B1 APOL6 ARHGEF10L ARHGEF17 ASCL3 ASIC2 ASIP ASMT ASXL1 B9D1 BAK1 BAP1 BBS1
BCAT2 BEAN1 BIRC3 BLCAP BMP10 C3orf18 C5orf22 CACFD1 CAMKK2 CASP2 CCDC7 CCDC9 CCDC93 CCHCR1 CCR7 CDC25C CDKL5 CEP72 CHIA CHRM3 CHRNA2 CIITA CIRSR CNTLN COL4A4
COPS7A COX7C CPT1A CRHR1 CRIP1 CRYAB CSNK1D CTDSPL CYP2C8 CYTH3 DDX60 DIDO1 DNAI4 DNAI7 DOK1 DSCR4 DVL3 EIF5B ENDOU ENTR1 EVC EVPL F8 FAN1 FBXL8
FDPS FGF21 FGF22 FKSG49 FOXA2 FSHR GATA3 GIMAP6 GIP GML GPKOW GRIN2B GRIN2C GRK4 GTF3C4 GUCY1B2 H2AP H2BC14 HECTD4 HIP1R HOOK2 HS2ST1 HS3ST1 HSD3B1 HSPBP1
HTR5A IFNA21 IFNA6 IFT122 IGHA1 IGHG1 IGHMBP2 IL23A IQCK KAT5 KCND2 KCNE2 KIR2DL2 KLHL35 KRT35 KRT38 KRT85 KSR1 LAIR1 LGALS14 LINC00474 LMX1B LOC100130331 LOC100131510 LOC100506571
LOC339290 LOC79015 LRIT1 LSG1 LSR LUZP2 LYPLA2 LYPLA2P1 LYZL6 MADCAM1 MAGEA10 MALT1 MAPKAPK2 MARCHF8 MAS1 MECR MED16 MED25 MICB MKRN2 MRGBP MTMR8 MTNR1B MVD MX2
MYL5 MZT2A NALF2 NBEAL2 NEK11 NFKBIB NOP2 NOTCH3 NPY6RP NXPE3 OR1E1 OR2B6 OR52A1 PAK4 PAK6 PARP3 PARPBP PASK PAX4 PCDHA2 PDX1 PEAK1 PHLDB1 PIK3R2 PNLIPRP1
PNPLA2 POFUT2 POLG POLM POLR1HASP POLR2A PPP2R2D PPP3R1 PRDM11 PRDM13 PRF1 PSMA4 PSMD9 PTGES2 PTK6 PURA RAB11FIP1 RAB3IL1 RACK1 RAD9A RANGAP1 RASGRF1 RBM15 RBMY2FP RCC1L
RCOR1 REEP2 REG1CP REST RFX2 RGS9 RHOQ RIC8B RIOK2 RIT1 RNASEH2A RNF123 RPL10L RPL15 RPL21 RPL23A RPL24 RPL3 RPL37 RPL3L RPL41 RPL7A RPS12 RPS13 RPS17
RPS18 RPS29 RPS3A RPS4X RRP12 RWDD2A S1PR2 SAT1 SCARB1 SCYL3 SEMA4F SENP5 SGCB SH2B1 SH2D3C SIRPB1 SLC17A7 SLC1A5 SLC25A17 SLC49A3 SLC66A3 SMAD6 SP140 SPAG4 SPRR2B
SPTBN5 SRGAP2 SSTR5 ST3GAL5 STMN3 STXBP1 SUGP1 SUPT6H TAF6 TAF7L TAS2R7 TBC1D30 TBX21 TCEAL9 TCF20 TEAD3 TEX13A THAP7 TMEM134 TMEM238L TNFRSF14 TNK1 TRAF2 TRAV8-3 TRMO
TRMT9B TRPV5 TTLL1 TUBGCP2 UBB UBC ULBP1 UNC5C USP33 VCX2 WDR5B WHR1 WNT8B XPA ZFY ZIC4 ZKSCAN5 ZMYM3 ZNF146 ZNF197 ZNF282 ZNF33B ZNF507 ZNRF4 ZSCAN16

Down-regulated or lower (300):
AAMP ABL2 ACADS ACR ACSM1 ACVR1B ADM2 ADRA1D ALPI ANGPTL8 AOAH APPL2 ARFRP1 ARL4C ARPIN ARSL ATF7 ATP6V1H ATP9A AZGP1 BCAP29 BET1L BFSP1 BMP2 BMP3
CALML3 CCDC15 CCDC82 CD8B CDHR2 CDHR5 CEACAM21 CENPI CEP57 CHD1L CHM CHML CHN2 CHRNA9 CLASP2 CLTCL1 CMKLR2 CNGA1 CNMD COG7 COX6C CREB1 CROCCP3 CROT CTNS
CWH43 CXCR6 CYP3A43 DGKE DHX34 DIRAS2 DISC1 DKKL1 DLG3 DNASE1 DPEP3 DPY19L4 DTWD1 DUX4L8 DYM DYNC1LI2 EEF1AKMT2 EEF2 ELK4 ETV3 EXTL1 F2RL1 F2RL2 F2RL3 FAAP24
FAM120C FAM186A FBXO21 FBXO28 FBXW10B FEZF2 FGF18 FLJ21369 FOXN1 FUT5 GDF15 GGTLC2 GINS1 GLG1 GLP2R GLUD2 GNL3LP1 GP9 GPR25 GRAMD2B GRM1 GSG1 H3C6 H4C2 HAND2
HAO2 HBEGF HDAC11 HEATR6 HGF HIC1 HIF1AN HMGCS2 HNF4G HOXB8 HUWE1 IDH1 IGKV1D-8 IGSF9B IL37 INE1 INPP5B INSIG2 INSM1 IRGC ITSN1 ITSN2 KAT6A KCNN2 KCNQ1DN
KCNQ4 KIFAP3 KLK15 KRT23 LARP7 LDHAL6B LFNG LHX2 LHX5 LILRP2 LIM2 LINC01565 LOC100131298 LOC100507284 LOC441601 LOC646934 LOC729164 LTC4S MACF1 MAP3K5 MAST1 MED13 MED8 MEP1A MEST
METTL8 MMP25 MMP3 MRPL13 MT1F MTRF1L MTUS2 MYH13 MYH15 NAB1 NCAPG NDUFAF7 NECTIN1 NECTIN3 NEU2 NEUROG1 NHERF1 NIT1 NME8 NOP16 NPL NRTN NT5C2 NT5E NTN3
NUP160 NUP37 NUP93 NYX OLFML2B OR3A3 OSM OTUD7B P3H2 PAFAH1B1 PARVA PCDH1 PCDHA10 PCDHB11 PCDHB6 PCNX1 PDE1B PDE3A PDE8A PEX19 PGK1 PHACTR2 PHF2 PHF3 PHKG1
PIGN PKNOX1 POLR3G POU2F2 PPP2R5A PPP4R2 PRMT3 PRRG2 PSMC5 PSMD2 PTPN22 PTPRE PTPRG QKI RAB3GAP2 RAX RBBP9 RBM22 RBMS1 RC3H2 RESF1 RIN1 RNF186 RRAS2 RUNX1
SACM1L SCAPER SCARB2 SCG2 SEC14L2 SEMA7A SETD4 SHANK1 SKP2 SLC16A1 SLC16A7 SLC17A5 SLC25A42 SLC26A1 SLC28A2 SLC2A1 SLC38A1 SLC67A1-AS SLF2 SMAD4 SMURF1 SNAI2 SNAPC2 SNRNP200 SNX5
SOAT2 SPAM1 SPMAP2 ST14 STN1 STX16 TAF9B TAT TBC1D22B TBC1D29P TBKBP1 TENT4A TEP1 TFCP2L1 THAP9 THSD7A TIMM8A TM4SF5 TMEM230 TMEM267 TNFRSF21 TOPBP1 TOR1B TPR TPSD1
TRAPPC13 TRIM10 TRMT61B TRPC4 TSPAN12 TTYH1 UBA5 UBE2J1 UBL3 UBQLN3 UGT2A3 UNC119 UTRN VGF VPS45 WDHD1 ZBTB7B ZC3H11A ZMYM6 ZNF221 ZNF248 ZNF335 ZNF365 ZNF440 ZNF516
